Organism: Homo sapiens
Source: Enrichr library Drug Perturbations from GEO
Set type: genes differentially expressed after treatment with a drug or compound
Resource: http://www.ncbi.nlm.nih.gov/geo/

Up-regulated or higher (282):
ACTB, ACTG1, AHSA1, ALDH5A1, ALDOA, ALYREF, AMZ2, ANKRD13A, ANKRD36BP2, ANP32E, ANXA7, ARHGDIB, ARPC2, ASB13, ATF4, ATP5F1C, ATP5MC3, ATP5ME, ATP5MG, ATP5MJ, ATP6V1F, ATRAID, B2M, BACH2, BANF1,
BNIP3, BNIP3L, BOLA3, BTG1, BZW1, C19orf48P, C6orf62, CACYBP, CCT2, CD52, CD79A, CD79B, CD81, CEBPB, CHCHD2, CHORDC1, CHURC1, CIAO2A, CIRBP, CKS1B, CLIC1, CNBP, CORO1A, COX14, COX6C,
COX7B, COX7C, CSNK2B, CTCF, CXCR4, CXXC5, DAD1, DBI, DDIT4, DDX39A, DEDD2, DEGS1, DNAJA1, DNAJB1, DNAJB11, DNAJB6, DUT, EAPP, EEF1B2, EEF2, EGLN1, EIF3E, EIF3H, EIF3I, EIF4H,
ENO1, ETFA, EVI2A, EZH2, EZR, FAM117A, FAM162A, FBL, FIS1, FTL, GADD45A, GAPDH, GCHFR, GDI2, GHITM, GLO1, GLRX, GPANK1, GPX4, GSTP1, GTF3C6, H2AZ1, H3P6, H4C3, HACD3,
HAUS1, HIGD1A, HIGD2A, HINT1, HK1, HLA-DRA, HLA-DRB5, HMGB1, HMGN1, HMGN2, HMGN3, HNRNPDL, HNRNPK, HSP90AA1, HSP90AB1, HSPA1B, HSPA8, HSPD1, HSPE1, HSPH1, ID1, IFI30, IGLL3P, IGLV2-11, IGLV2-23,
ITGB3BP, KDM3A, KRCC1, LAPTM4A, LAPTM5, LASP1, LCP1, LOC100510649, LUZP6, MAD2L1, MALAT1, MCM7, MIF, MORF4L1, MRPL18, MRPS33, MT-CO2, MT-ND2, MT-ND6, MT1F, MT1H, MT1HL1, MT1X, MT2A, MYC,
MYCBP2, MYL6, NDC1, NDUFA13, NDUFB3, NDUFB5, NEAT1, NLRP7, NME1, NME1-NME2, NOAZFP, NORAD, NPM1, NUCKS1, OAZ1, OSTC, P4HB, PAIP2, PFDN5, PFKFB3, PGAM1, PGK1, PGRMC1, PNRC1, POLD2,
POLE3, POLR2E, POLR2G, PPIB, PPIL3, PPP1CA, PRDX1, PRIM1, PRKACB, PRKAR2B, PSAT1, PSMA1, PSMA4, PSMA6, PSMB1, PSMB3, PSMB4, PSMC3, PTGES3, PTMAP5, PTPRCAP, PVRIG, RAP2A, RBM38, RCSD1,
RHOA, RNF13, RPA3, RPL10A, RPL13A, RPL13AP6, RPL14, RPL15, RPL22L1, RPL27, RPL29, RPL3, RPL32, RPL35, RPL37, RPL4, RPL6, RPL8, RPL9, RPS23, RPS29, RPS5, RPS7, RPS8, RPS9,
RRM1, RSL24D1, RUBCNL, SAMTOR, SEC11A, SEM1, SETP4, SHLD2, SLC25A5, SLC25A6, SLC30A1, SLC38A2, SLC7A5, SLIRP, SMIM19, SNHG6, SNRPB, SNRPF, SNRPG, SOD1, SRP14, SRP9, SRSF3, ST14, ST6GAL1,
STIP1, TAGLN2, TALDO1, TMED2, TMEM123, TMEM135, TMEM14B, TMEM14C, TMEM165, TMEM243, TMEM248, TMEM50A, TMX1, TNPO1, TOMM20, TRBC1, TRIM28, TRMT112, TSPOAP1-AS1, TXNRD1, TYMS, UBC, UBE2M, UCHL1, UQCRB,
UQCRQ, VAMP8, VRK1, XRCC6, YWHAG, ZNF22, ZRANB2

Down-regulated or lower (318):
ABCE1, ABCF1, ACADM, ACTN4, ADAR, AFG3L2, AIMP2, AKR1B1, ANKLE1, AP2M1, APEX1, ARCN1, ARF4, ARHGAP17, ATIC, ATP5F1A, ATP5F1B, ATP5MK, ATP5PB, BAG6, BASP1, BCCIP, BIK, BLNK, BLOC1S5,
BRI3BP, BTN3A2, BYSL, BZW2, C11ORF48, CAP1, CBX1, CCDC86, CCNB1, CCNH, CCNI, CD180, CD53, CDC123, CDC20, CDIPT, CDR2, CEBPZ, CHAC2, CHAMP1, CHCHD4, CKS2, CMC1, COPS5, COX7A2,
CRELD2, CRYBG1, CSE1L, CSK, CTPS1, CTR9, CYAT1, CYCS, CYFIP2, DARS1, DAZAP1, DBF4, DCAF12, DCAF6, DCK, DDB1, DDIAS, DDX18, DDX21, DDX39B, DDX47, DGKD, DHX15, DIABLO, DLD,
DNAJC2, DNTTIP2, DOK3, DONSON, DRG1, EDRF1, EIF3A, EIF3CL, EIF4A3, ELL3, EMC2, ENOPH1, ETF1, FAIM, FAM107B, FAM167A-AS1, FAM220A, FAR2P2, FASTKD1, FAU, FDFT1, FDPS, FEN1, GFOD1, GNG5,
GNPAT, GOLPH3, GOT2, GPR18, GTF2A1, GTF2E2, GTF2IP1, GTPBP4, HDAC1, HIF1A, HNRNPA1, HNRNPA3, HNRNPAB, IARS2, ID3, IMP3, INTS13, IRAG2, ISG20, ISOC1, JCHAIN, KBTBD8, KPNA2, LBR, LDHA,
LINC00621, LMNB1, LOC100506748, LSM6, LSM7, LYN, MAK16, MALSU1, MANF, MAT2A, MBD4, MDH2, ME2, METAP2, MFAP1, MKNK2, MRFAP1, MRPL16, MRPL22, MRPL34, MRPS21, MRPS30, MT-ND4, MTCH1, MYD88,
MYL12A, MYL12B, NARS1, NAT10, NCF1C, NDUFA12, NDUFAB1, NDUFAF4, NDUFB9, NFKBIA, NIFK, NOL11, NOL7, NOL8, NOP10, NOP2, NOP58, NOPCHAP1, NPIPB5, NPTN, NSA2, NSUN2, NUDT19, NUP35, ODC1,
OIP5-AS1, OSBPL9, PABPC3, PANK3, PARP1, PARP2, PAX5, PCBP1, PDCD10, PEBP1, PELI1, PFAS, PIGW, PIK3AP1, PITPNB, PKD1P1, PM20D2, PNOC, PNP, PNPT1, POLR1G, POP5, POP7, PPP1R8, PRAG1,
PRC1, PRPF19, PRPS2, PSMA7, PSMB9, PSME2, PSMG1, PTTG1, PUS7, RAB10, RAB1A, RAB6A, RAC2, RAD21, RAP1B, RARS1, RBPJ, RBX1, RCBTB2, RCC2, RFC4, RGCC, RIOK1, RMI2, RNPS1,
RPF2, RPL11, RPL18, RPL23A, RPL26, RPL36, RPL36AL, RPL39, RPL41, RPS13, RPS18, RPS25, RRP1B, RRS1, RTN4, RYBP, SACM1L, SASH3, SCNM1, SDHA, SDHAP1, SEC31A, SEC31B, SELENOS, SERPINB9,
SFPQ, SH2B3, SHOC2, SIAH2, SLAIN1, SLC25A3, SLC39A10, SMIM15, SMNDC1, SNRPA1, SNRPB2, SNRPD2, SON, SORL1, SPIN4, SRM, SRP19, SRP54, SRP68, SRRT, SRSF6, STARD7, STAU1, STRBP, SUMO2,
TACC3, TBC1D4, TDP2, TERF2IP, THOC1, TIPIN, TMA7, TMEM263, TMSB10, TNFAIP8, TNFRSF17, TOMM70, TOP1, TPX2, TRA2B, TRIP13, TUBA1A, TUBA1C, TUBB2A, TUBB3, TUBB4B, TUBG1, UBA1, UBE2R2, UBE2S,
UBE4A, UBP1, UBQLN2, UQCRH, UTP3, VDAC2, WASF1, WDR12, WDR3, WDR82, WWC3, XPOT, YBX1, YTHDF1, YTHDF2, YWHAQ, YWHAZ, ZNF706

Set: motexafin gadolinium DB05428 human GSE2964 sample 3591
Study: GSE2964
